# BRD-K74694052

Organism: Homo sapiens
Source: Harmonizome dataset LINCS L1000 CMAP Chemical Perturbation Consensus Signatures
Set type: small molecule perturbation
Association: gene-small molecule associations by differential expression of gene following small molecule perturbation
Measurement: gene expression by L1000 assay

Increased expression (185):
GRIA2, ZNF85, ALOX5AP, ZNF43, DPY19L2P2, NR3C2, KDM5B, NINL, TSPOAP1, CTSG, ZNF253, USP24, NMB, GABRB1, APBA2, FAM171A1, CAPG, MIR9-1HG, CCL17, GALNT12, LTA4H, ZNF93, AHCYL2, EXTL2, MPP1,
KIAA0586, ARMCX1, RPS28, SLC4A4, NCAN, UCHL1, PFKP, MAPK10, ATP2B4, MS4A6A, TPCN1, IGBP1, AZU1, SYT11, PHC1, AKR1B1, MXRA8, PAXBP1, LRRC14, WAS, SLC25A36, MPO, MS4A3, NDRG3, WWOX,
GSTM4, LDHB, SPP1, ARHGAP17, ANKRD17, MGAT4A, FCER1G, ZNF292, ZNF280A, PPP4R3A, ILF3, PCNT, CD53, MCM10, SOD1, TMEM135, CLCA4, CYBA, LTF, DPP6, KCNJ16, ACP6, MAGED1, MYL1, CREBZF,
H2AX, SEC31B, BIN2, ABCB7, SATB2, UBA52, SLCO1C1, PTPRM, NCKAP1L, TPX2, PLPP3, MTMR14, CTSB, CASP9, BRINP2, GLRB, NPC2, EPCIP, EXD2, RAB20, SMAD7, CD177, SLC26A10P, CEACAM6, MLLT10,
CYBB, PLCH1, ASMT, KIF4A, MNDA, CD2, DIP2C, FAM184A, ARHGAP44, NPAS3, GMPR2, CD74, ACVR2B, CAPN1, PDXDC1, GNG7, PGD, TASOR2, SALL1, NSD2, M6PR, INPP4A, TSPYL4, TRIM24, HLA-DMB,
FLI1, TMEM43, BCL11A, ZNF197, FIG4, HLA-DRB1, LINC00339, RNASE2, RIN2, PFKFB2, BBOF1, TREM2, SULT1A2, CAPN7, ZNF257, DGKD, FARP1, FBXO34, ACTR3B, KCTD5, HMGA2, FAM193B, ARHGAP12, TSHR, ST3GAL5,
NPHP4, DBF4, CCL13, ZNF273, STAU1, SATB1, PSMB4, SF3B5, ROR1, FZD4, FAM117A, EDA, NUP205, PARD3, GCNT1, ACP5, RNASE3, EIPR1, RHOF, KDELR3, H1-6, ZNF254, SLC20A2, ZER1, EFNB2,
PAPPA2, SLC9A5, RUSC1, ARL2, THSD7A, APOE, UBL3, CCNB1IP1, VPS13D, CIB1

Decreased expression (309):
ANXA9, CFH, TFAP2A, CFHR5, FETUB, ASCC3, AADAC, SEMA3C, C8G, ABCA12, GPR87, ITIH1, NPPC, FUT1, ANGPTL8, F9, PRR15L, TREX2, VTN, ATG3, ADH5, PSMD5, TSHZ2, CAPZA1, SERPINA5,
MMP19, UFM1, TWIST1, SOCS2, F10, MMP10, PRKACA, UPB1, CETN3, STK10, AQP9, HPR, MGMT, KNG1, PON1, GJA5, ELOVL6, HAO1, IL36RN, AGXT, HAL, PTHLH, HOXD3, PTGS2, C4BPB,
MRPL41, PMCH, ALOXE3, TSSK2, IL37, C6, OSR2, FRMPD1, ERVMER34-1, SLC38A4, PLEKHH3, ALX4, DSC1, CFHR4, KCNB2, NOD2, CLDN11, TFR2, IL36G, STXBP5L, ROBO1, DHODH, CTSF, C8B, KCNK15,
HSD17B1, TIMM17B, APCS, ARTN, ZGPAT, RNF43, UGT2B4, NBR2, PCSK6, TLR6, TDO2, ELAC2, CYP4F2, TIMP1, LILRA1, INHBE, WBP4, INSL3, TPRA1, PLG, AANAT, ZNF701, GADD45A, C17orf75, PDHA2,
ALG5, GAS8-AS1, PANK2, FGF3, TSN, CD19, TBX1, LGALS14, POU3F3, GAS2, TNNT1, SERPINC1, TACO1, EFCC1, DEFB4A, IGF1, CFHR2, PNPO, ADGRG2, LY6G6C, LACTB2, HSPBAP1, CYP2C8, MYL2, LCN1,
TGM1, F2, APOC3, NUAK1, NUP93, LIMS3, ASGR2, PIEZO2, SYNGR4, PODNL1, PDE6H, ERBB3, POPDC3, INHBB, AFM, MYLK3, CARD10, CYP3A7, TMX4, C8A, INSL6, DYNC1LI1, OR11A1, CLSPN, TIMM17A,
H2AC6, ACSL1, AMIGO2, CPB2, PEX2, AZGP1, ATPAF2, SERPINA10, DKK2, OBP2A, GFOD1, OCM2, GCNT4, YIPF3, COL9A1, SNAI2, TUBA3D, SERPINF2, PTPRU, PHLDA3, MRPS31, WWP1, IL1R1, TMOD2, DOT1L,
RIMS1, SLCO3A1, PLA2G2F, VEGFD, LAMB4, DAPP1, CHRNB4, KPLCE, DUSP21, PFKFB1, THBS1, BAAT, ARL15, LCE2B, HP, ZMAT3, HOXC13, GABRR1, VCPKMT, FGF18, ZNF79, AKR1D1, NECTIN1, ACTL7A, TM4SF4,
TUSC3, TES, KCNA1, ABCB4, LPA, NEUROG2, H2BC5, FGF20, TLX3, ATP6V0B, NR1I3, GCKR, ADH1B, HYAL1, SOX18, DNAJC17, C7, NTRK1, TMEM39A, TNFRSF8, MRPS10, GSTT1, EWSR1, MYH13, PPIL6,
SIGMAR1, TMPRSS6, SYNPO2L, TNNI2, MYDGF, GJB5, ASGR1, ALLC, POLR1B, PAGE1, DNASE1L2, SBNO2, PRKCE, ALOX12B, CYP2D7, RNF32, GNMT, NCALD, AMBP, PTPN14, RS1, TFAP2C, LRRC3, CPN2, NDOR1,
RNASEH1, HSPB3, BRDT, CBX3, MB, CBARP, CYP4F11, OARD1, GUSB, PAGE4, SPOCK3, BAIAP2, MLLT1, PRND, TCP11L1, GLP2R, PHACTR4, CA6, ATXN7L1, IL20RA, CDH8, DUSP11, HGFAC, ADAM11, ATXN3L,
CCIN, PCDHB8, CD36, SPIDR, GHR, CEP63, GNAT2, DNAJB5, ATP8A2, SHH, DKK1, SDC1, SMPX, C9, SLC35F6, CDSN, PEX5L, PLSCR2, ANG, SULT2A1, CRP, TRAPPC13, F13B, ZNF721, NEUROG3,
FOXD2, THRB, SARS1, PRM2, TSSK1B, KRT14, TMUB2, HOXD9, PRRG3
